# LJP006 HS578T 24H-AT-7519-0.12

Organism: Homo sapiens
Source: Enrichr library LINCS L1000 Chem Pert
Set type: genes differentially expressed after treatment with a drug or compound
Resource: https://clue.io/

Up-regulated or higher (54):
ABHD6, ACKR1, ADAM28, AK4, ALB, AQP1, ASS1, ATP1A1, BAG3, BECN1, CA12, CALB1, CCND1, CD1E, CD52, CES1, COASY, EFEMP1, ENO2, F3, FGFR2, G0S2, GSTA1, H2BC12, HOPX,
HP, HS3ST1, HSPA8, HSPH1, IGFBP2, KIT, KRT19, LAPTM5, LCP1, MAP1B, MECOM, MGLL, MMD, MT1F, MT1X, NEDD4L, NELL2, NOLC1, PGC, PLEKHB2, PLTP, PLXNA1, RBM47, RBP4, SCGB1A1,
SELENBP1, ST7, TM9SF3, TNS1

Down-regulated or lower (63):
- PBX3 (PBX homeobox 3)
- NEAT1 (nuclear paraspeckle assembly transcript 1)
- EDNRB (endothelin receptor type B)
- RGS1 (regulator of G protein signaling 1)
- RNF167 (ring finger protein 167)
- TPM4 (tropomyosin 4)
- PHYH (phytanoyl-CoA 2-hydroxylase)
- AMDHD2 (amidohydrolase domain containing 2)
- LGALS3 (galectin 3)
- LOC100505650
- CCN1 (cellular communication network factor 1)
- CXCL10 (C-X-C motif chemokine ligand 10)
- MAP7 (microtubule associated protein 7)
- GAS1 (growth arrest specific 1)
- H4C3 (H4 clustered histone 3)
- LGR4 (leucine rich repeat containing G protein-coupled receptor 4)
- DUSP22 (dual specificity phosphatase 22)
- NID2 (nidogen 2)
- COL5A2 (collagen type V alpha 2 chain)
- APOLD1 (apolipoprotein L domain containing 1)
- ATP2A3 (ATPase sarcoplasmic/endoplasmic reticulum Ca2+ transporting 3)
- CAT (catalase)
- CAST (calpastatin)
- EDN1 (endothelin 1)
- HOXB2 (homeobox B2)
- SNAP25 (synaptosome associated protein 25)
- NR2F1 (nuclear receptor subfamily 2 group F member 1)
- TPM1 (tropomyosin 1)
- STMN1 (stathmin 1)
- OAS1 (2'-5'-oligoadenylate synthetase 1)
- SMYD3 (SET and MYND domain containing 3)
- MRPS16 (mitochondrial ribosomal protein S16)
- FAIM (Fas apoptotic inhibitory molecule)
- MEIS2 (Meis homeobox 2)
- ANXA2 (annexin A2)
- CHMP4A (charged multivesicular body protein 4A)
- COL5A1 (collagen type V alpha 1 chain)
- XAF1 (XIAP associated factor 1)
- IGF1R (insulin like growth factor 1 receptor)
- CXCL9 (C-X-C motif chemokine ligand 9)
- NREP (neuronal regeneration related protein)
- PLAAT3 (phospholipase A and acyltransferase 3)
- DDX17 (DEAD-box helicase 17)
- TCTA (T cell leukemia translocation altered)
- IFIT1 (interferon induced protein with tetratricopeptide repeats 1)
- IFI44L (interferon induced protein 44 like)
- CD38 (CD38 molecule)
- SCGB1D2 (secretoglobin family 1D member 2)
- SAMD4A (sterile alpha motif domain containing 4A)
- VSNL1 (visinin like 1)
- SMC4 (structural maintenance of chromosomes 4)
- BTG1 (BTG anti-proliferation factor 1)
- POLD4 (DNA polymerase delta 4, accessory subunit)
- NUPR1 (nuclear protein 1, transcriptional regulator)
- PSD3 (pleckstrin and Sec7 domain containing 3)
- RHOB (ras homolog family member B)
- GNAS (GNAS complex locus)
- TTC39A (tetratricopeptide repeat domain 39A)
- ARHGEF12 (Rho guanine nucleotide exchange factor 12)
- ICAM2 (intercellular adhesion molecule 2)
- KLF2 (KLF transcription factor 2)
- IMPA2 (inositol monophosphatase 2)
- NEFH (neurofilament heavy chain)
